# Zileuton_NCI-H1792

Organism: Homo sapiens
Source: Harmonizome dataset Tahoe Therapeutics Tahoe 100M Perturbation Atlas
Set type: drug perturbation
Association: gene-drug perturbation associations by differential expression of gene following drug perturbation
Measurement: gene expression by RNA-seq

Zileuton perturbation in NCI-H1792 cell line (Tahoe Therapeutics)

Increased expression (100):
- NAMPT (nicotinamide phosphoribosyltransferase)
- HIF1A (hypoxia inducible factor 1 subunit alpha)
- FNDC3B (fibronectin type III domain containing 3B)
- NPC1 (NPC intracellular cholesterol transporter 1)
- ZEB2 (zinc finger E-box binding homeobox 2)
- SIPA1L1 (signal induced proliferation associated 1 like 1)
- PDE4D (phosphodiesterase 4D)
- OSMR (oncostatin M receptor)
- EFNA5 (ephrin A5)
- RBMS3 (RNA binding motif single stranded interacting protein 3)
- DOCK5 (dedicator of cytokinesis 5)
- PTPN12 (protein tyrosine phosphatase non-receptor type 12)
- ADD3 (adducin 3)
- SMAD3 (SMAD family member 3)
- RAB27B (RAB27B, member RAS oncogene family)
- TFPI (tissue factor pathway inhibitor)
- ARHGAP5 (Rho GTPase activating protein 5)
- PELI1 (pellino E3 ubiquitin protein ligase 1)
- CTNND1 (catenin delta 1)
- DSCAM (DS cell adhesion molecule)
- BMAL2 (basic helix-loop-helix ARNT like 2)
- ZC3H12C (zinc finger CCCH-type containing 12C)
- ITGA2 (integrin subunit alpha 2)
- OGA (O-GlcNAcase)
- NRP1 (neuropilin 1)
- GLCCI1 (glucocorticoid induced 1)
- USP34 (ubiquitin specific peptidase 34)
- HIVEP2 (HIVEP zinc finger 2)
- NAV2 (neuron navigator 2)
- CD44 (CD44 molecule (IN blood group))
- KYNU (kynureninase)
- PRELID2 (PRELI domain containing 2)
- SRGAP1 (SLIT-ROBO Rho GTPase activating protein 1)
- VMP1 (vacuole membrane protein 1)
- STK38L (serine/threonine kinase 38 like)
- HERC4 (HECT and RLD domain containing E3 ubiquitin protein ligase 4)
- PITPNC1 (phosphatidylinositol transfer protein cytoplasmic 1)
- GPAT3 (glycerol-3-phosphate acyltransferase 3)
- SAMD4A (sterile alpha motif domain containing 4A)
- PPFIBP1 (PPFIB scaffold protein 1)
- RUNX2 (RUNX family transcription factor 2)
- MINDY2 (MINDY lysine 48 deubiquitinase 2)
- MEIS1 (Meis homeobox 1)
- LHFPL2 (LHFPL tetraspan subfamily member 2)
- RNF149 (ring finger protein 149)
- TRIO (trio Rho guanine nucleotide exchange factor)
- EGFR (epidermal growth factor receptor)
- STRN3 (striatin 3)
- RERE (arginine-glutamic acid dipeptide repeats)
- TPST1 (tyrosylprotein sulfotransferase 1)
- B4GALT5 (beta-1,4-galactosyltransferase 5)
- CAB39 (calcium binding protein 39)
- ANKRD36 (ankyrin repeat domain 36)
- FBXW7 (F-box and WD repeat domain containing 7)
- PID1 (phosphotyrosine interaction domain containing 1)
- HAS2 (hyaluronan synthase 2)
- FAM3C (FAM3 metabolism regulating signaling molecule C)
- ITGB1 (integrin subunit beta 1)
- AGFG1 (ArfGAP with FG repeats 1)
- FAM20C (FAM20C golgi associated secretory pathway kinase)
- MAP4K4 (mitogen-activated protein kinase kinase kinase kinase 4)
- ATP13A3 (ATPase 13A3)
- ESCO1 (establishment of sister chromatid cohesion N-acetyltransferase 1)
- CD55 (CD55 molecule (Cromer blood group))
- TRPC4AP (transient receptor potential cation channel subfamily C member 4 associated protein)
- KLF7 (KLF transcription factor 7)
- DAB2 (DAB adaptor protein 2)
- TGM2 (transglutaminase 2)
- ARHGEF12 (Rho guanine nucleotide exchange factor 12)
- BACE2 (beta-secretase 2)
- NGLY1 (N-glycanase 1)
- VRK2 (VRK serine/threonine kinase 2)
- CEP95 (centrosomal protein 95)
- CFDP1 (chromatin remodeling protein CFDP1)
- DCBLD2 (discoidin, CUB and LCCL domain containing 2)
- GPRC5A (G protein-coupled receptor class C group 5 member A)
- SPRED1 (sprouty related EVH1 domain containing 1)
- CAMK2D (calcium/calmodulin dependent protein kinase II delta)
- AOPEP (aminopeptidase O (putative))
- ABCA1 (ATP binding cassette subfamily A member 1)
- PRKCSH (PRKCSH beta subunit of glucosidase II)
- RARB (retinoic acid receptor beta)
- PCNX1 (pecanex 1)
- CSGALNACT1 (chondroitin sulfate N-acetylgalactosaminyltransferase 1)
- ZBTB20 (zinc finger and BTB domain containing 20)
- DUSP5 (dual specificity phosphatase 5)
- AP3B1 (adaptor related protein complex 3 subunit beta 1)
- FBXL13 (F-box and leucine rich repeat protein 13)
- NCOA7 (nuclear receptor coactivator 7)
- GCC2 (GRIP and coiled-coil domain containing 2)
- DPYSL3 (dihydropyrimidinase like 3)
- ARHGAP42 (Rho GTPase activating protein 42)
- ATXN10 (ataxin 10)
- METTL15 (methyltransferase 15, mitochondrial 12S rRNA N4-cytidine)
- GPCPD1 (glycerophosphocholine phosphodiesterase 1)
- ZFC3H1 (zinc finger C3H1-type containing)
- CDK17 (cyclin dependent kinase 17)
- ITCH (itchy E3 ubiquitin protein ligase)
- LRRC49 (leucine rich repeat containing 49)
- ARID5B (AT-rich interaction domain 5B)

Decreased expression (100):
VIM, GAPDH, FN1, HSP90B1, TMSB10, FTL, PTMA, ITPR1, P4HB, CDH13, HSPA5, RPLP1, CXCL8, IGFBP3, NDRG1, DDIT3, FTH1, RPS6, GRB10, RPS8, B2M, PKM, RIOK3, PCBP2, RPS19,
CAMK1D, EGR1, HMGA1, SERPINE1, MEF2A, MARCKS, HSP90AB1, STC1, RPS12, SERPINE2, TIMP1, HSP90AA1, RPL23, ABL2, NAP1L1, ERO1A, PABPC1, CA12, S100A6, RBPJ, DST, RABGEF1, RAB1A, LOX, RPL17-C18orf32,
KTN1, ZSWIM6, IER3, RPL34, RPL35A, HILPDA, ENO1, TGFB1, RPL32, PLOD2, YBX1, RPL36, RAB7A, POTEF, RPL37A, AGAP1, LRRFIP1, MTSS1, LDHA, EIF1, S100A10, PDIA3, TMSB4X, ARIH1, RPL37,
RPS3, FOSB, PPP1R15A, GNAS, RPL31, ASPH, PDGFA, MAP1B, FOS, RPL11, SQSTM1, TFPI2, SCD, BNIP3L, LOC102724023, RPS29, CALR, EEF2, RACK1, LOC112694756, RPL12, MT2A, PHLDA1, RPLP2, ABTB2
